Gene list: AF-25-BS76_0.1uM
Species: Homo sapiens
Database: Harmonizome dataset NIBR DRUG-seq U2OS MoA Box Gene Expression Profiles
Description: Dose=0.1uM, Alectinib, ALK Tyrosine Kinase Receptor Inhibitors;Echinoderm Microtubule-Associated Protein-like 4-ALK Tyrosine Kinase Receptor (EML4- ALK) Inhibitors targeting ALK, EML4 (Novartis, 49806720)
Link: https://pubchem.ncbi.nlm.nih.gov/compound/49806720
Set type: drug perturbation
Association: gene-drug perturbation associations by differential expression of gene following drug perturbation
Measurement: gene expression by RNA-seq

Increased expression (3):
RPS14, SF3B5, RPS15

Decreased expression (1):
BYSL
